Organism: Homo sapiens
Source: Harmonizome dataset CM4AI KOLF21J CRISPRi Gene Perturbation Atlas
Set type: gene perturbation
Association: gene-gene perturbation associations by differential expression of gene A following perturbation of gene B
Measurement: gene expression by RNA-seq

Increased expression (312):
SPDYE17, MISP3, NCR3LG1, WFDC1, HYAL3, DUSP8, ABCA10, KIRREL2, ARSI, ZEB1, IRGM, ITPKA, EFNA1, CNGB3, PECAM1, RNF222, AK8, MILR1, AHSG, RAMP3, ADAM12, GPHA2, SIX1, LAG3, C11orf87,
ATP5MGL, SMIM35, MUC6, GNLY, SLC26A7, LBP, GIP, PDE6C, OR2AG1, BTN1A1, DGAT2L6, PON1, TMEM151A, HES5, RIMBP2, OR2A42, PCDHGB3, RASSF10, SLC25A41, LCN10, GYPB, MFAP4, SPHK1, KLLN, C2orf78,
LDHC, GSTT2, SPACA3, PRDM1, SPAG8, SGCA, FGF4, TPH1, EBI3, TSHZ1, LGALS9, SPINT3, C19orf38, CA6, LOC105378220, HAUS5, POSTN, ABCG5, F7, PRODH, MOGAT3, OC90, NPIPA2, RUMY1, INHBE,
CIMIP2B, NFIX, ELFN1, DDC, ST6GALNAC2, HEY1, SPRR2F, FMO1, MLN, TBC1D3L, SLC1A2, APOBEC3H, BDKRB2, IMPG1, PHF24, LOC112694756, PLPP4, DRC5, STRIT1, IFT70B, TMT1B, PNMA8C, CFAP97D2, SRARP, RAMACL,
SERTM2, CPHXL, CFAP299, DEFB131B, CFAP100, PRG4, ASIC3, OAS3, PCDHA3, FOXD1, SLFN14, RLBP1, RS1, LOC124900192, TBX22, ZNF99, P2RY8, PLVAP, FER1L6, TMPRSS11F, TUBA3D, LGALS7B, ZBTB16, NPIPB7, OR10K1,
CLDN23, S100G, CCR9, GJD2, PRR4, SEMA3B, TBX3, C1orf167, ACTA1, AXDND1, LCAT, ENPP6, PABPN1, BATF2, HDAC5, CTAGE15, TPPP3, TNN, SLC17A8, MAMDC4, KCNS1, BTNL8, C11orf96, OR9A2, GET4,
DNAH12, NT5DC4, DMRT1, ABHD1, ACSM4, FOSB, RORC, PLA2G4D, DUSP26, PCDHGB2, PDCL2, TMEM132D, CLIC5, KCNA6, DCLK3, INHA, OAZ3, IL19, SEC14L6, TEKT2, LRRC19, COL17A1, RGCC, ZCCHC12, PDZRN4,
KLK11, GPR61, KLK5, KCNN4, BCO1, RUMY3, CALHM1, GLT1D1, HTR1E, CREG2, APOC2, IL36R, FAM209A, SLC4A1, SPEF2, RSPH10B, ENTPD8, EGR2, ACADL, TMPRSS12, GJC2, LRRC74B, XCR1, PFN4, ADAM21,
CLPSL1, EIF4E1B, DRC1, LAMP3, MSMP, GJB6, SYTL4, TSKS, TTC22, PTCRA, EPN3, NAT16, OR56A3, ANXA9, POTEF, KLHL29, PRAM1, NLRP3, GPD1, ZC3H11B, CD226, CD34, RP1, IGIP, CIB3,
TAS2R46, FGF16, DEFB134, CERCAM, TCN1, CLEC4A, IL37, IGSF5, LSM12, C3orf38, MNMIP1, TGFBI, GATD1, FANCB, S1PR1, UBXN11, ADAMTS4, GID4, ADAMTS14, RXRB, NEK2, RASSF5, EID1, PARP8, LRRC8A,
MGAT5B, CCDC148, PRSS8, B3GALT2, USP10, RAB17, IMMP1L, COMMD1, FKBP6, HELZ2, CRYBA4, FZD3, SLC35D4, TMEM86B, UBXN10, NR4A2, AFDN, CD200R1L, ARHGEF1, ARK2N, CEP43, GAA, TMED8, GRB10, UBAC2,
LARP4B, ARHGEF3, AOPEP, PPP1R26, SREBF1, RBM33, PAGR1, SBF1, PTPN9, ADGRA3, G6PD, TNFRSF10A, PIP4K2B, SGSM2, HMGN4, SLBP, TAMALIN, BRCA1, MSN, ARHGEF19, CEP128, DNAJA3, CCDC85B, XRCC2, ZNF891,
RNF34, CHST1, SAMD14, AGO3, ARHGEF38, MYH11, MITF, STYK1, MIEF1, KLHL10, SLC5A2, KLK13

Decreased expression (138):
ATP5F1B, AARD, ZNF319, IGFBP3, ZNF182, ACOT1, RENBP, METTL24, A4GALT, ZNF518B, PAQR6, NXPH3, BIK, CKM, NLRP2, IZUMO4, SERPINF2, YY2, APLN, LGR6, LGR5, ARAP2, INHBA, KLK1, HLA-DPA1,
SPX, FAM161B, RNASE6, DDX47, ARHGEF33, CEACAM19, FBXO48, C2orf72, ILDR1, ZNF70, TF, XIRP2, AK1, PTGR3, ASPG, RBPJL, GABRA4, GABRA1, SPATA45, HSH2D, ADPRHL1, LDB3, EXOC3L2, GBGT1, C6orf58,
SPTBN5, RPS14, SEC16A, TAF6, LRCH4, ALDH16A1, ERBIN, GAS2, PSME3, SLC66A1, ZNF324, CFAP161, RAB11A, RFX4, SLC7A7, VPS37B, OGFOD2, SCAND3, KRT7, FOXI3, GRHL1, FAM156A, GNPTAB, CAT, PAM,
KANTR, IRF2, WFDC2, ZNF837, CLVS1, HCRTR1, C1orf216, AGBL5, BLOC1S4, COA1, LIAS, BBS1, SLC26A6, SEZ6, RPS25, ELK4, ANO7, PLA2G6, PBXIP1, CCDC40, RPL14, PDP1, ADAMTSL3, COX14, GTF2B,
MAOA, PHC2, ZMPSTE24, ACER3, RPS8, TFAM, RFXANK, FBXO42, EIF1, TFAP2C, EPS15L1, MSRA, DNAJC21, INA, TMEFF2, PPP1R7, GLA, CAMSAP2, KPNA3, COPRS, ATP5MC1, RPL39, KAT5, DCUN1D5, SLAIN2,
NEFM, LMF1, VASH2, UTP20, RRP1B, CYFIP2, NECAB1, RBBP6, ABHD18, RPL35A, MORC4, MLH3, CHCHD2

Gene set: PRXL2C
peroxiredoxin like 2C (NCBI Entrez Gene Database, 195827)
